Gene list: BRD-K65677539
Species: Homo sapiens
Database: Harmonizome dataset LINCS L1000 CMAP Chemical Perturbation Consensus Signatures
Set type: small molecule perturbation
Association: gene-small molecule associations by differential expression of gene following small molecule perturbation
Measurement: gene expression by L1000 assay

Increased expression (19):
FGFR2, CXCR1, TLR4, MYOZ3, RPS5, FPR2, EIF3F, CCR3, KCNK2, PDE7B, NLGN4Y, TTTY15, MYCT1, XPNPEP1, SLC6A20, COL8A1, RPS4Y1, EPB41L5, PRKD1

Decreased expression (10):
- IKZF1 (IKAROS family zinc finger 1)
- COG2 (component of oligomeric golgi complex 2)
- DENND1A (DENN domain containing 1A)
- TEX11 (testis expressed 11)
- GNAI1 (G protein subunit alpha i1)
- ELP3 (elongator acetyltransferase complex subunit 3)
- PNLIPRP1 (pancreatic lipase related protein 1)
- SIGLEC1 (sialic acid binding Ig like lectin 1)
- ITGAL (integrin subunit alpha L)
- XIC (X chromosome inactivation center)
